Drospirenone_LS 180
Homo sapiens, Harmonizome dataset Tahoe Therapeutics Tahoe 100M Perturbation Atlas

Drospirenone perturbation in LS 180 cell line (Tahoe Therapeutics)

Set type: drug perturbation
Association: gene-drug perturbation associations by differential expression of gene following drug perturbation
Measurement: gene expression by RNA-seq

Increased expression (100):
- CEMIP (cell migration inducing hyaluronidase 1)
- KRT8 (keratin 8)
- EEF2 (eukaryotic translation elongation factor 2)
- KRT18 (keratin 18)
- VEGFA (vascular endothelial growth factor A)
- MYH9 (myosin heavy chain 9)
- FAT1 (FAT atypical cadherin 1)
- SRRM2 (serine/arginine repetitive matrix 2)
- SLC2A1 (solute carrier family 2 member 1)
- RPL3 (ribosomal protein L3)
- TNS4 (tensin 4)
- LOC112694756 (uncharaterized LOC112694756)
- ITGA6 (integrin subunit alpha 6)
- MPRIP (myosin phosphatase Rho interacting protein)
- TMSB10 (thymosin beta 10)
- SPTBN1 (spectrin beta, non-erythrocytic 1)
- ABHD2 (abhydrolase domain containing 2, acylglycerol lipase)
- HNRNPA1 (heterogeneous nuclear ribonucleoprotein A1)
- MUC6 (mucin 6, oligomeric mucus/gel-forming (gene/pseudogene))
- NUMA1 (nuclear mitotic apparatus protein 1)
- DSPP (dentin sialophosphoprotein)
- TMSB4X (thymosin beta 4 X-linked)
- PLEC (plectin)
- MACF1 (microtubule actin crosslinking factor 1)
- FTH1 (ferritin heavy chain 1)
- FLNB (filamin B)
- HNRNPA2B1 (heterogeneous nuclear ribonucleoprotein A2/B1)
- ACTN4 (actinin alpha 4)
- NCOR2 (nuclear receptor corepressor 2)
- MGAT5 (alpha-1,6-mannosylglycoprotein 6-beta-N-acetylglucosaminyltransferase)
- MINK1 (misshapen like kinase 1)
- NONO (non-POU domain containing octamer binding)
- ANXA11 (annexin A11)
- EZR (ezrin)
- MLEC (malectin)
- LMO7 (LIM domain 7)
- NR4A1 (nuclear receptor subfamily 4 group A member 1)
- RNF43 (ring finger protein 43)
- EEF1G (eukaryotic translation elongation factor 1 gamma)
- MYH14 (myosin heavy chain 14)
- CD9 (CD9 molecule)
- HSPA8 (heat shock protein family A (Hsp70) member 8)
- CTBP2 (C-terminal binding protein 2)
- ITPRID2 (ITPR interacting domain containing 2)
- YBX1 (Y-box binding protein 1)
- RPL23 (ribosomal protein L23)
- SPTAN1 (spectrin alpha, non-erythrocytic 1)
- ARGLU1 (arginine and glutamate rich 1)
- ASPH (aspartate beta-hydroxylase)
- TNIP1 (TNFAIP3 interacting protein 1)
- SHB (SH2 domain containing adaptor protein B)
- MYO5B (myosin VB)
- SREBF2 (sterol regulatory element binding transcription factor 2)
- PABPC1 (poly(A) binding protein cytoplasmic 1)
- DNM2 (dynamin 2)
- HRNR (hornerin)
- EPHA2 (EPH receptor A2)
- CD46 (CD46 molecule)
- EIF4B (eukaryotic translation initiation factor 4B)
- MTHFD2 (methylenetetrahydrofolate dehydrogenase (NADP+ dependent) 2, methenyltetrahydrofolate cyclohydrolase)
- AREG (amphiregulin)
- SLC12A2 (solute carrier family 12 member 2)
- CADPS (calcium dependent secretion activator)
- EEF1A1 (eukaryotic translation elongation factor 1 alpha 1)
- INSIG1 (insulin induced gene 1)
- HNRNPU (heterogeneous nuclear ribonucleoprotein U)
- ANKRD11 (ankyrin repeat domain 11)
- CALR (calreticulin)
- KLF3 (KLF transcription factor 3)
- GPA33 (glycoprotein A33)
- GAK (cyclin G associated kinase)
- TRIO (trio Rho guanine nucleotide exchange factor)
- MICAL2 (microtubule associated monooxygenase, calponin and LIM domain containing 2)
- RPL11 (ribosomal protein L11)
- ACTG1 (actin gamma 1)
- PCBP2 (poly(rC) binding protein 2)
- CPNE1 (copine 1)
- DNAJC15 (DnaJ heat shock protein family (Hsp40) member C15)
- ITGB4 (integrin subunit beta 4)
- SOX9 (SRY-box transcription factor 9)
- KMT2D (lysine methyltransferase 2D)
- SON (SON DNA and RNA binding protein)
- TBC1D8 (TBC1 domain family member 8)
- MXD1 (MAX dimerization protein 1)
- FOS (Fos proto-oncogene, AP-1 transcription factor subunit)
- TNRC18 (trinucleotide repeat containing 18)
- TPM3 (tropomyosin 3)
- LMNA (lamin A/C)
- RNASE12 (ribonuclease A family member 12 (inactive))
- HNRNPUL1 (heterogeneous nuclear ribonucleoprotein U like 1)
- RBCK1 (RANBP2-type and C3HC4-type zinc finger containing 1)
- APLP2 (amyloid beta precursor like protein 2)
- ST3GAL1 (ST3 beta-galactoside alpha-2,3-sialyltransferase 1)
- GUK1 (guanylate kinase 1)
- PNN (pinin, desmosome associated protein)
- HDAC4 (histone deacetylase 4)
- CDK5RAP3 (CDK5 regulatory subunit associated protein 3)
- HSPA9 (heat shock protein family A (Hsp70) member 9)
- MLPH (melanophilin)
- CNBP (CCHC-type zinc finger nucleic acid binding protein)

Decreased expression (100):
GAPDH, HSPA5, TPT1, HSP90B1, ATP1B1, NPSR1, HSP90AA1, GOLGA4, GBE1, ALCAM, GCC2, AP3B1, HSPD1, ERO1A, BTG1, AGR2, JMJD1C, MDM2, RPS2, MBD5, RPS24, EREG, BTBD9, CCND1, IRF2BP2,
MAP4, H1-0, BCKDHB, PDIA3, TAS2R14, HMGB1, SEC31A, TAF1D, ANTXR2, CANX, FNDC3A, ITFG1, COG5, RAB1A, SBF2, ZNF33A, SEC24D, ANKHD1, DEK, PPP1CC, KLF5, CD2AP, BZW1, TAX1BP1, MXI1,
IER3, ZBTB20, PATJ, IBTK, SRP72, NIPBL, RPS8, MON2, PTPRR, ARL6IP1, POF1B, PDE4D, ZNF292, ARID4B, FAAH2, MTDH, CCSER1, LMAN1, CCNI, GNAS, ARFGEF2, DNAJC3, WASF2, TMEM123, IARS1,
TNFRSF10B, NF1, TM9SF3, TUBB4B, FBXW7, STAU1, RTN3, USP3, TCF12, PAN3, ZMYM2, SMCHD1, ERC2, KDM3A, TMEM263, USP53, RAP1B, RPL14, AHNAK, PRSS3, FHIT, NFIA, PCNP, PNISR, FRMD5
